LIVF001-019
Homo sapiens, Harmonizome dataset LINCS L1000 CMAP Chemical Perturbation Consensus Signatures

Set type: small molecule perturbation
Association: gene-small molecule associations by differential expression of gene following small molecule perturbation
Measurement: gene expression by L1000 assay

Increased expression (413):
E2F2, PLCB3, SNAP25, MAMLD1, TLR4, SMARCD2, PRLR, USP7, HIF3A, CASP7, DERA, GFOD1, RAC2, APOBEC1, OR10H1, ING4, MT4, TKTL1, MYO1A, LRP6, CR1, NRG2, PYCARD, ZCWPW1, LUZP2,
TPT1, SLC27A3, METTL22, HDGFL3, HRH2, TRHR, ZNRF4, RUNDC3A, MEP1A, SEMA6D, OR2F1, SLC8A2, EDF1, RDH8, PRM1, ADAM3A, TMEM187, VIL1, ZNF133, SYP, GABRR2, GHRHR, IL17RB, KLHL1, APAF1,
ABCC8, MYO15A, GPR75, CACNA1S, CCL25, LRRC36, APOLD1, HLA-DOA, RBBP7, HNF4A, TMSB4Y, ABCG2, GUCY2C, EOLA2-DT, PARP6, PTGIR, FGR, FPR2, CAV3, CETN1, GLP1R, RBM17, GRIA4, ACTL7B, CNR2,
OLAH, GPR37L1, SLC17A7, SYT2, HS3ST3A1, CYP2W1, KRT3, CCL7, BIRC7, TCP10L, MED31, SMR3B, EDA2R, IGSF1, KSR1, GIP, CYSLTR2, C22orf31, GPR32, IPO8, VSNL1, DAPK2, ESM1, HYAL4, KIR2DS4,
AP3B2, FABP1, RAB3IL1, PIK3CG, UBB, TLX1, CALCRL, ITGAM, FCER2, TEX13B, TLR8, RPL13A, DBH, OR12D3, SNAP91, RAMP2, CDK5R2, ZNF384, TREM1, PDE1C, IL12RB1, UNC5C, CACNG5, NCF2, RNF43,
GABRG2, AOC4P, DCTN4, ACKR2, ZNF710, KHSRP, LILRA4, KANSL3, YES1, RXRG, PRPF4, HLA-F-AS1, HNF1A, SYN1, CRLF2, MAS1, AKAP6, SCN5A, TCP11, CD300C, NRIP3, ADIRF, NR5A2, ANOS1, ADAMTS13,
KCNQ3, MPP1, NUDT7, IKZF4, RPL8, SLC5A1, SLC17A4, UCP1, METTL25B, CCL17, ERBB4, SPANXD, CLCN1, SEC24D, DPEP3, TBXT, SPEG, EPS8, IQSEC3, RAB31, TDRD1, SIX6, TAPT1, PSORS1C2, TRO,
ESR1, ARHGAP26, TMLHE, INKA2, ADI1, FLT4, GJD2, CEBPE, VAV3, POLL, SLC24A2, CDH13, MOGAT2, RFTN1, CHP2, MEP1B, GRAP, THRB, CHRNG, SPTB, GATA6, DSPP, SLC52A1, RGSL1, RPL27,
GLCE, STK38L, SAMD14, ADRA2B, TFDP3, NOD2, SPP1, CRB1, RPA4, MASP1, STRAP, TAGLN3, DRD5, PRSS21, CYBRD1, ITGAX, MRPS16, CDH2, ACSL6, RPS2, DNAH17, PLSCR4, RAB40A, OBP2A, NHLRC2,
CDHR2, HUNK, GABRA1, MTHFSD, HTR7, EFCAB6, PTGS1, KCNA10, ESPN, AADAC, NOVA2, PELI2, OR1A1, ZNF516, APOA4, UBAP2, DOK5, KCNH6, LDOC1, DCUN1D4, DDC, OR7C2, CA7, LY6G5C, NFKBIA,
GJA4, SEZ6L, WBP11, SLC66A1, RGS7, PRKACG, CEP85, CDH17, SRPK3, CDH1, CDX2, SEPTIN10, TP53TG5, GLRB, SRSF5, GRIK1, SF3B4, NUCB2, LRRN3, RAD51C, PHF7, CMKLR1, TBC1D2, UBQLN3, TAPBPL,
ZPBP, IL33R, STAC, NEK3, CYRIA, CPNE6, CD101, STX16, ADIPOR2, CER1, OSGIN1, MELTF, CRIM1, CIITA, SPAG8, TRIM37, GPA33, PIK3R5, ADGRE1, SRRM2, CELA3A, SLC12A5, HK3, MAGEA11, JCAD,
LDHC, SSR2, IL17B, CHGB, TOP3A, RPSA, ABCA4, CLCA1, ARHGAP29, CD1B, VSTM4, ANKRD40CL, IL5, CNTN1, CRYBB2, SLC39A6, ITGA2B, MTNAP1, PDE3A, RANBP17, GPR107, ATF6B, PRDM11, CABP2, PKD2L1,
GLE1, PGM3, PDCD1LG2, KIF5A, OR7A5, MRAS, RPS5, ACSL5, HEXA, NDRG4, ARR3, STMN2, P2RX3, RPS8, CEP192, POLB, WFDC8, SLC26A1, RPL4, DRD2, ITGB1BP2, FUBP3, ADGRB1, NCKAP1L, HTR1E,
P2RX6, DCUN1D2, ANKRD53, ODAD2, PPFIA4, MAFK, CACNG1, GPR52, CA6, ADGRL4, MAB21L1, ST20, SEMA3D, PLCD1, FGF5, GSTA1, MUC13, CCL8, PDE5A, ARHGEF15, SLC6A11, GAB1, HSD3B2, CYP27A1, DRG1,
PAXBP1, MEF2C, FRS3, TESMIN, NKX6-1, ZNF155, RPL17, RAB11FIP3, GSTM4, PROSER1, STUB1, FGF20, MYT1, SLC35G2, ODF1, THBD, ATP5IF1, TG, LY6G6C, ACVRL1, SOAT2, OR2H2, RSPH6A, PIK3C2A, ROBO3,
RIMS2, INTS14, CDKN1B, ATP10B, PLCB4, MYL7, CATSPERZ, MAP1LC3C, RPL7A, ZFHX2, CXCR1, PLA2G6, CES1P1

Decreased expression (236):
TNFRSF21, NUSAP1, CAST, HSD17B11, TLE1, TNFAIP8, STAT1, CRK, DUSP3, ALDH7A1, RAI14, USP4, RUNX3, SDC1, NDUFAF1, FBXO11, ADRB2, WDR82, ATP6V0E2, PIAS3, SYNE1, IQCE, BAD, BRD3OS, ID2,
ZNHIT2, SERPINB4, C1R, TMEM45A, SOD2, LRRC8E, NUP62CL, NCOA1, CREB1, PGCKA1, ZNF271P, ST6GAL1, HOXB13, IL16, RGS17, CRYGB, CADM1, PHLDA3, ZC3H12A, NINJ1, AP3S2, C1S, RTF1, EDA, CCNE1,
GPRC5C, NEK4, IGFLR1, SERPINF1, JAM3, HK1, ACAD8, SEMA4D, SPON2, SLC16A7, LBH, SLC49A3, TTC9, PPP2R2D, IFT56, BEX4, PITPNA, ZNF460, MSANTD2, BNC2, C14orf93, C12orf43, KMT2A, MRPL4, ARHGAP45,
RAP2B, SBNO1, ZNF208, KLF13, PIERCE1, DNAJC24, QRSL1, CRNN, KDSR, CACNA1H, CAMK2N1, TRIM68, POU2AF1, TCTN1, EHD4, ID1, ZMPSTE24, SLC25A23, MCUB, TMPRSS11E, EFHC1, EML1, PDE1B, MOXD1, UFSP2,
IFT22, PEX12, TRIB2, CSNK1G2, EVL, ZNF106, MITF, SEPTIN11, PIM2, ARHGEF26, PDE9A, KANK2, BACH2, KATNB1, SNRNP27, DDX39A, SERPINB3, PRKAR2A, JUNB, LRFN3, ZNF232, FAM86C1P, PAFAH1B2, JMJD7, REXO2,
BAIAP2, IFRD2, KCNS3, IRF9, PSCA, TMEM39B, RHOG, SLC2A10, GATM, TYW1, TRAF3, TUBG1, UST, SOBP, ZNF264, RIPK4, ST3GAL4, RAB11FIP2, ANP32E, FOLR2, PIMREG, BMP8B, NKX3-1, STK39, VPS41,
BLNK, TMEM106B, DDX41, NDUFA2, KIF3B, PJA1, TERF1, HOXA1, ERBIN, PRSS22, NT5DC2, PTGER4, SLC4A4, SPINK5, PSMF1, STOML1, MXRA7, SBF1, FSD1, PTPN3, CHST3, FHIT, S100A9, CLN8, AKIRIN1,
ACTN1, BPHL, POMZP3, MSL2, PKIG, ALKBH4, MMP10, CLDN7, NKX3-2, DHTKD1, S100A7, DSTYK, TENM3, SKAP2, PPID, TUSC2, CLDN8, LCMT2, NME7, ZNF711, NEIL1, TSPAN1, NME6, TDRD3, PYCR3,
DLD, ALMS1, ARHGAP25, AP2A2, EPHX1, KLF2, S100B, PPP1R1A, PDZK1IP1, MAPKBP1, EZR, CLCA2, CTSB, ATXN10, PLEKHF1, OLFML2B, MZB1, STX6, ITM2C, ID3, NLRX1, SCMH1, COBLL1, AFG2B, LRRC31,
MAN1C1, TMEM115, POLM, YWHAZ, LHX5, JMJD4, POP1, WWP1, HADHA, EMILIN1, H1-3
